Organism: Homo sapiens
Source: Harmonizome dataset NIBR DRUG-seq U2OS MoA Box Gene Expression Profiles
Set type: drug perturbation
Association: gene-drug perturbation associations by differential expression of gene following drug perturbation
Measurement: gene expression by RNA-seq

Increased expression (19):
- NT5DC2 (5'-nucleotidase domain containing 2)
- PPDPF (pancreatic progenitor cell differentiation and proliferation factor)
- NDUFA3 (NADH:ubiquinone oxidoreductase subunit A3)
- RPL38 (ribosomal protein L38)
- RPS19 (ribosomal protein S19)
- COX8A (cytochrome c oxidase subunit 8A)
- RPL35A (ribosomal protein L35a)
- RPL37A (ribosomal protein L37a)
- SERP1 (stress associated endoplasmic reticulum protein 1)
- RPL41 (ribosomal protein L41)
- RPL18 (ribosomal protein L18)
- GSDMD (gasdermin D)
- BLVRB (biliverdin reductase B)
- SNRPD2 (small nuclear ribonucleoprotein D2 polypeptide)
- RPL28 (ribosomal protein L28)
- BCL7C (BAF chromatin remodeling complex subunit BCL7C)
- ATOX1 (antioxidant 1 copper chaperone)
- TMEM9 (transmembrane protein 9)
- RPL18A (ribosomal protein L18a)

Gene set: AE-26-JY57_0.1uM
Dose=0.1uM, 1-Methanesulfonyl-N-(5-phenyl-2-pyrazinyl)spiro[indoline-3,4'-piperidine]-1'-carboxamide, Neuropeptide Y5 (NPY Y5) Antagonists targeting NPY5R (Novartis, 12108781)
Link: https://pubchem.ncbi.nlm.nih.gov/compound/12108781
